# BIBU-1361

Organism: Homo sapiens
Source: Enrichr library LINCS L1000 Chem Pert Consensus Sigs
Set type: genes differentially expressed after treatment with a drug or compound
Resource: https://maayanlab.cloud/sigcom-lincs/#/Download

Up-regulated or higher (247):
AACS, ABAT, ABHD4, ACACA, ACAT2, ACKR3, ACLY, ACSL3, AKR1C1, AKR1C2, AKR1C3, ALDH2, ALDOC, AMIGO2, ANK2, ANXA4, APOD, ARG2, ARHGAP12, ARMCX1, ASS1, ATF3, ATF4, ATP6V1B2, ATP6V1C1,
ATP6V1D, ATP6V1H, ATP9A, BDH2, BHLHE40, CALB1, CAPG, CCNG2, CD46, CD9, CDKN1B, CEBPB, CEMIP, CETN2, CHAC1, CHN2, CHST15, CLCN6, CLGN, COL14A1, COMP, COQ8A, CPNE1, CREBL2, CRISPLD2,
CSRP1, CSTB, CTSA, CTSK, CYP1B1, CYP51A1, DBI, DDIT3, DDIT4, DES, DHCR24, DHCR7, DIP2C, DLK1, DNAJB9, DNAJC12, DPYSL2, DUSP3, DVL2, EBP, ECM1, ELOVL6, ENPP1, EPHX1, ERG28,
EVI2A, F5, FADS1, FADS2, FAM117A, FASN, FDFT1, FDPS, FMR1, FOXO4, FTH1, FZD5, GALNT11, GAS1, GATA6, GDF15, GLRX, GNPDA1, GOLPH3L, GPNMB, GPR137B, GPX2, GPX3, GREM1, GRN,
GULP1, HCFC1R1, HERPUD1, HEXB, HMGCR, HMGCS1, HMOX1, HPGD, HS1BP3, HSD17B11, HSD17B7, HSPA6, IDH1, IDI1, IFI27, INSIG1, IRS2, ISLR, JUND, KIAA0513, KLHL24, LDLR, LGR4, LIPA, LMBRD1,
LPIN1, LSS, LY96, MAFB, MAP1LC3B, MBP, ME1, MEIS1, MICU1, MID1IP1, MREG, MSMO1, MTMR11, MVD, MYO1D, NCOA2, NDFIP1, NEU1, NFIL3, NPC1, NPC2, NPY1R, NSDHL, NUP85, NUPR1,
OPTN, ORAI3, OSBPL8, PANK3, PCCA, PCK2, PCP4, PCYT2, PDGFRL, PEG10, PEG3, PGD, PHGDH, PHYH, PIK3IP1, PIR, PLEKHA5, PLPP3, PNMA1, PNPLA3, PNRC1, PPP1R3C, PRUNE2, QPRT, RAB29,
RAB40B, RAB5B, RAP1GAP, RAP2A, RBM47, RDH11, RETREG2, RRAGC, RRAGD, S100P, SC5D, SCD, SCML1, SCNN1A, SCPEP1, SDCBP, SERINC5, SERPINI1, SFRP4, SFXN3, SGCE, SHMT2, SLC19A2, SLC1A4, SLC25A1,
SLC2A3, SLC2A6, SLC38A1, SLC67A1, SLC7A11, SLC7A7, SLC7A8, SMPDL3A, SPINK1, SPON2, SPP1, SPRED2, SQLE, SQSTM1, SRD5A1, SREBF1, SREBF2, STXBP1, TECR, TFPI, THBS2, TKT, TM7SF2, TMEM41B, TMEM97,
TMT1A, TNKS2, TNNT1, TNS3, TPP1, TRIB3, TSC22D1, TSC22D3, TST, TUBA1A, UPP1, VAT1, VGLL4, VPS26A, WBP1L, WBP2, WDR45, WDTC1, WIPI1, YPEL5, ZFP36L1, ZNF217

Down-regulated or lower (246):
HK2, SLC4A1, LAMA4, ITGA6, RARRES1, MRPL3, TIMM13, RPA2, KRT17, GTSE1, BYSL, YME1L1, SPTBN1, TMEM259, GZMB, LMNB2, CDO1, SRM, S100A9, PCNA, SLC4A4, NCLN, RIOX2, ZNF22, ADRB2,
CENPX, NOC2L, KRT7, CCDC86, PPID, PRPF4, BOP1, TGFB1, ZNF544, HNRNPAB, UBE2G2, MAPK13, PRAME, CXADR, SRPRB, IMP4, NETO2, CA2, PLAAT1, AKAP12, SLPI, KPNB1, PAICS, ILF2, MKI67,
SLC19A1, CXCL8, ALOX5AP, RELN, ANGPTL4, PWP2, SOSTDC1, NES, SFTPD, PNO1, CAMP, TRIP13, PFAS, NAA15, TMED9, CD40, CD53, PWP1, KIF18B, POP5, GNLY, DDX21, AQP4, MT1E, CDH2,
CRYAB, PA2G4, BTG3, ACTN1, DEPDC1, WDR1, CCT2, MAGEA3, CTPS1, FANCA, POLR2I, DPH2, PLK1, C3, PRC1, GRPEL1, NOP2, ZEB1, PON3, RBP1, POLR1E, CCL2, MCM2, CXCL1, SRRM1,
ANP32A, ELANE, PSME3, RBM28, MYCBP, CLNS1A, TNFRSF12A, ENG, CRK, MMP8, TSLIG3A, GLIPR1, AIM2, DDX47, TROAP, HOXB7, OGFOD3, GOLT1B, UBE2S, ABITRAM, SERPINE1, SERPINA3, UTP20, CD38, LTF,
GFAP, PAK1, FABP5, ABCF2, CHSY1, MYBL1, PDE4B, MRPL20, PPIF, CHD7, SERBP1, NLE1, LAMP3, TPX2, RCAN1, TMEM45A, CHI3L2, PRMT5, CD320, PPP2R1B, HOXC10, TYMS, SFTPB, PLOD1, LRRC59,
RRS1, TMEM158, EIF4G1, NELL2, KIF20A, TPRKB, MRTO4, CDC25A, RRP15, PDAP1, DHFR, EIF5A, PLAC8, HBB, TSEN2, SRSF10, TAGLN2, HBD, ANPEP, GBP1, AXL, MIS18A, MYBBP1A, FTSJ3, HSPA8,
RRP12, SFPQ, NOL6, SLC16A1, SRGN, CDK6, NOP56, GOLGA8A, S100A8, MCM5, SRSF7, NHP2, DTL, ID3, AGPAT5, MMP9, TCF4, PRPF19, SRP72, MET, BUD23, POLE3, EXOSC5, CAV2, SLC39A8,
LAPTM5, MAMLD1, STEAP3, DEFA4, CEACAM8, TSR1, TNC, POSTN, NIP7, TUBG1, ARHGDIB, MCM10, CXCL5, RSL1D1, TGM2, PUS7, MRPS2, FAM216A, TMX2, TACSTD2, CNN3, RASSF1, ID1, AZGP1, PDSS1,
NOP16, MT1M, CCND1, RRM2, EIF2S3, ABCE1, S100A7, RGCC, E2F2, RELB, TUBB6, TMEM123, NAT10, CYBA, PIP, NUP155, RFWD3, ALG8, ODC1, RFC2, EDNRB
